Organism: Homo sapiens
Source: Enrichr library Diabetes Perturbations GEO 2022
Set type: genes differentially expressed in disease samples or models against controls
Resource: https://appyters.maayanlab.cloud/#/Gene_Expression_T2D_Signatures

Up-regulated or higher (194):
ABCA6, ABCA9, ABI3BP, ACE, ADAM33, ADAMTSL3, ALDH1A1, ANGPTL1, ANGPTL4, ANKS4B, ANPEP, ANXA10, AQP4, ART4, ASPN, BCO1, BGN, BMPER, C1QTNF2, C1QTNF3, C7, CALCR, CAMP, CAPN6, CCDC80,
CCL11, CCL2, CCL3, CCL4, CCL7, CCR2, CD177, CD248, CD79A, CD83, CDH15, CFH, CHODL, CHRDL1, CILP, CLEC18A, CLEC3B, COL14A1, COL1A1, COL1A2, COL3A1, COL6A2, COMP, CPB2, CPXM1,
CPZ, CRISPLD2, CSN3, CXCL1, CXCL13, CXCL14, CXCL2, CYP1B1, CYTL1, DAPL1, DCN, DCT, DDI2, DDIT4L, DDX3Y, DPEP1, DPP4, DPT, DUOX1, EFEMP1, ELANE, F13A1, FBLN1, FBLN7, FMOD,
FNDC1, FOSB, GABRA1, GABRA3, GAS1, GDF6, GJC2, GLI2, GPR132, GPR34, GREM1, GSN, GSTM3, HAS1, HMCN2, HOXA10, HOXC10, HOXC6, HPGD, HSD11B1, HSPA1A, HSPA1B, HTRA3, HTRA4, IGF1,
IGF2, IGFBP4, IGFBP6, INMT, ISLR, ITGA11, ITGA8, ITGBL1, ITIH5, ITM2A, IYD, JCHAIN, KCNJ12, LAMA2, LARS2, LRRC17, LRRN4CL, LTF, LUM, MAMDC2, MEP1A, MFAP4, MFAP5, MLPH, MMP2,
MPO, MRC2, MSLN, MUSK, MYF5, MYOC, MYOD1, NLRP3, OGN, OLFML1, OMD, OSM, OSR1, OSR2, PAX7, PCOLCE, PENK, PF4, PI16, PLA1A, PODN, PRELP, PRG4, PRRX2, PRSS55,
PRTN3, PTX3, QPRT, RPS12, S100A4, S100A8, S100A9, SCARA5, SCN7A, SERPINF1, SERPINI2, SFRP2, SFRP4, SIX1, SLC10A6, SLC23A3, SLC43A1, SMOC2, SOD3, SPATA45, SPINK1, SRPX, SSC5D, SULT1B1, SULT1C2,
SULT1E1, SVEP1, TBX20, TH, THBS2, THBS4, TMEM100, TMEM119, TMIGD3, TMPRSS4, TNFAIP6, TNMD, TNNT1, TNXB, TSPAN11, TWIST1, UGT1A1, VIT, ZFPM2

Down-regulated or lower (191):
NMNAT2, ELFN2, PCDHB6, PHF24, ADGRG6, SNCG, MAP3K19, NWD2, PPARA, CNTN2, FOXD3, PCSK1N, ADGRB1, LENEP, STMN2, KDM5D, NRTN, NPTX2, PHOX2B, CFTR, NPY, OMG, CXCL5, ART1, PCDHA4,
NANP, NOS1, GLRA3, PAX1, HYDIN, HCRTR1, GPR151, SCUBE1, SYT6, GRHL2, INHBA, NGFR, ASZ1, FXYD7, INSL3, EBF4, SLC45A1, VWC2, PBX4, VTCN1, KCNA4, WNT7B, CAPN11, SAMD11, ADNP,
REEP1, GJB3, IL11, SHD, PCDHB4, CPLX1, SLC10A4, TMEM210, NOX1, NANOS3, FOXQ1, SLC34A2, DLX1, SOX18, NXNL2, SLC18A3, IL21, TMC5, NLGN3, MLIP, WFDC2, PKDREJ, PRR7, TTBK1, PHOX2A,
POMC, SHISA7, CHRNA3, CLDN5, APLNR, KIF26B, INHBB, GRM7, HIGD1C, TMEM74, GHRL, HOXB5, CRTAC1, OTP, SOX17, IFI44, MUC6, BEGAIN, PCDHA5, ECEL1, SOX2, HTR3A, CARTPT, NELL2, DLX2,
KIF26A, ARHGAP8, VIP, GALNT2, SCTR, CRYBB3, NRSN2, GRHL3, GABRG3, SOX10, SLC44A5, PCDHB13, USP13, NKAIN2, PTPN5, NEFL, ANKRD1, HPCAL4, POF1B, GNG3, GDNF, FGFR2, FAIM2, LRRC26, SLC5A7,
GRP, TLX2, CDH6, TCHH, TCEAL6, CASKIN1, TRANK1, CCDC85B, C1QTNF4, ELFN1, HCN1, ELAVL3, PATE1, SV2C, CNKSR2, KRT17, CENPF, PCDHA1, PCDHB2, NKX6-2, CMTM8, CNGA1, MAFA, PRPH, GRIK3,
CHRM2, MMP7, DPYSL4, ZXDA, PCDHA3, SCO2, DHH, IGFBP1, TULP1, ATP2B3, CCKBR, GFAP, FCRL6, EVA1A, ONECUT1, C1QL2, SBSPON, MAB21L2, APBA2, PCDHB9, SLC5A8, GABRP, FGF5, SLC39A4, DNAH14,
PCDHB11, SCAND1, GREB1, GPC2, B3GNT4, PLCH2, ADCYAP1, KCNK12, IRX3, CELSR1, SYNDIG1, PET117, GEMIN4, PRND, GABRA4, FAT3

Gene list: GSE101537 CBP-KO Mm Islet
Study: GSE101537
